Organism: Homo sapiens
Source: Harmonizome dataset NIBR DRUG-seq U2OS MoA Box Gene Expression Profiles
Set type: drug perturbation
Association: gene-drug perturbation associations by differential expression of gene following drug perturbation
Measurement: gene expression by RNA-seq

Increased expression (25):
LGALS1, LGALS3BP, TUBB, PAFAH1B3, SEC61G, TIMP1, PFN1, TIMM50, SSR4, TBCB, BLVRB, RPS15, LMNA, CALU, PMEPA1, ANAPC11, NDUFA11, RPL37A, ARF6, FAAP20, FASN, S100A6, PSMB3, TWF2, RHOT2

Decreased expression (13):
STMN1 MTHFD2 MBTPS1 HNRNPAB RBM3 FOXN3 PANK3 YBX1 PSMG2 MICAL3 WBP11 KTN1 HNRNPA2B1

Set: AA-31-OE22_1uM
Dose=1uM, (8S,10R,13S,14S,17R)-10,13-dimethylspiro[2,8,12,14,15,16-hexahydro-1H-cyclopenta[a]phenanthrene-17,5\'-oxolane]-2\',3-dione (Novartis, 10125895)
Link: https://pubchem.ncbi.nlm.nih.gov/compound/10125895
